Organism: Homo sapiens
Source: ChEA3 benchmark signatures
Content: genes that go up after a single transcription factor is knocked out, knocked down or overexpressed (GEO study)

Genes (269):
ADGRF5, AGL, AGPAT1, AGR2, AHNAK2, AIM2, AKR1B1, AKR1B10, ALDH3A1, ALDH3A2, ALDH3B1, ALPP, ANGPTL2, ANGPTL4, ANKRD1, ANKRD36B, ANXA10, APOOL, AQP3, ARHGEF3, ARID5B, ARL6IP5, ARMCX5, ASS1, ATP8A1,
BAG3, BANK1, BBS1, BDH2, BDNF, BFSP1, BLVRB, BMP4, BTBD3, BTN3A2, BTN3A3, C1RL, C4BPB, CALCR, CAV1, CCRL2, CD164, CD24, CD55, CDKN1B, CEMIP, CENPQ, CITED1, CITED2, CLDN1,
CLIC3, CNGA1, COL4A5, COLGALT2, COX4I1, COX7A2L, CPA3, CPA4, CPE, CPNE3, CPT2, CSGALNACT1, CSRP1, CTDSP1, CTSO, CYP1B1, CYP39A1, DDIT4, DDR1, DENND10, DHRS4, DIPK1A, DPYSL2, DUSP5, EBAG9,
ECH1, EFHD1, EHD2, EHHADH, EI24, ETFB, F2R, FADS3, FAM222B, FBXO2, FKBP14, FLII, FSTL3, FUCA1, G6PD, GABARAPL3, GALC, GALNT6, GATC, GBP2, GDF15, GGCX, GJA1, GPRC5A, GPRC5C,
GRAMD1C, GRAMD2B, GSE1, GULP1, H2AC19, H2AC6, H2BC10, H2BC12, H2BC12L, H2BC21, H2BC5, H2BC6, H2BC7, H2BC9, HCP5, HEG1, HMGA2, HMGCL, HPGD, HSD17B8, ICAM4, ID3, IDH1, IFI27, IL18,
IL24, INHBB, IRX5, ITGA1, ITGA10, ITGB5, JUP, KHNYN, KISS1, KLF2, KLF5, KLHDC2, KLRC1, KLRC3, LAMTOR3, LBH, LEPROT, LGR5, LIMCH1, LLGL2, LPAR1, LRP5, LRRC2, LUM, ME1,
MED20, MEGF9, MFAP3, MGAT4B, MIA3, MIR22HG, MMUT, MPV17, MRPS33, MSMO1, MTCL1, MTUS1, MUC1, MXI1, MYL5, NAALAD2, NACC2, NECTIN3, NIPSNAP1, NKIRAS2, NNMT, NPY1R, NQO1, NR4A2, NXN,
OGFRL1, OLR1, OPN3, OR7E14P, ORAI3, OSBPL9, OTUB2, P2RX4, PAWR, PBLD, PCYOX1, PEG10, PFKM, PFN2, PIEZO2, PIK3C2B, PLAG1, PLAU, PLLP, PLOD2, POGLUT1, POM121C, PPM1H, PPP1CB, PPP1R9A,
PSG4, PSG5, PTGES, PTPRM, PTPRR, RAB5B, RBM47, RC3H2, RHOBTB1, RHOBTB3, RNF141, RNF38, RNF44, RRAS, S100P, SAV1, SCN1B, SEL1L3, SERINC5, SERPINB1, SH2D3A, SLAMF7, SLC17A5, SLC25A23, SLC29A2,
SLC29A3, SLC2A10, SLC38A4, SLC67A1, SNAP91, SNX6, SOCS2, SOX4, SPINK1, SPINK4, SPRY1, ST3GAL5, TAF10, TBC1D9B, TCTA, TFF2, TFF3, TGFBR3, THBD, TIMP3, TMEM134, TMEM156, TMEM45A, TNS3, TOB1,
TP53I3, TPD52L1, TPP1, TSPAN13, TSPAN8, TXK, TXNIP, TXNRD1, UBA3, ULBP2, UST, VIPR1, WBP1L, WDR45, WFS1, YIPF1, ZMIZ1, ZNF268, ZNF91

Experiment: PIN1 DEPLETION HUMAN GSE26262 CREEDSID GENE 477 UP
